Organism: Homo sapiens
Source: Enrichr library LINCS L1000 Chem Pert
Set type: genes differentially expressed after treatment with a drug or compound
Resource: https://clue.io/

Up-regulated or higher (97):
- ADAMTS7 (ADAM metallopeptidase with thrombospondin type 1 motif 7)
- ADCK2 (aarF domain containing kinase 2)
- ADH5 (alcohol dehydrogenase 5 (class III), chi polypeptide)
- AHCYL2 (adenosylhomocysteinase like 2)
- AKR1C3 (aldo-keto reductase family 1 member C3)
- ALAS1 (5'-aminolevulinate synthase 1)
- ALMS1 (ALMS1 centrosome and basal body associated protein)
- ANKRA2 (ankyrin repeat family A member 2)
- APBA1 (amyloid beta precursor protein binding family A member 1)
- APBB2 (amyloid beta precursor protein binding family B member 2)
- APIP (APAF1 interacting protein)
- APOE (apolipoprotein E)
- ARHGAP22 (Rho GTPase activating protein 22)
- ARHGAP28 (Rho GTPase activating protein 28)
- ARHGAP33 (Rho GTPase activating protein 33)
- ARIH1 (ariadne RBR E3 ubiquitin protein ligase 1)
- ARL4C (ARF like GTPase 4C)
- ATP6V0A2 (ATPase H+ transporting V0 subunit a2)
- ATXN2L (ataxin 2 like)
- AVP (arginine vasopressin)
- BABAM2 (BRISC and BRCA1 A complex member 2)
- BAIAP2 (BAR/IMD domain containing adaptor protein 2)
- BAX (BCL2 associated X, apoptosis regulator)
- BMP10 (bone morphogenetic protein 10)
- BTD (biotinidase)
- C11orf71 (chromosome 11 open reading frame 71)
- C1orf35 (chromosome 1 open reading frame 35)
- C1QA (complement C1q A chain)
- C1QB (complement C1q B chain)
- C2CD2L (C2CD2 like)
- C9orf40 (chromosome 9 open reading frame 40)
- CA12 (carbonic anhydrase 12)
- CA5BP1 (carbonic anhydrase 5B pseudogene 1)
- CCDC144A (coiled-coil domain containing 144A)
- CCDC59 (coiled-coil domain containing 59)
- CCNA1 (cyclin A1)
- CCT8 (chaperonin containing TCP1 subunit 8)
- CDKN2A (cyclin dependent kinase inhibitor 2A)
- CDO1 (cysteine dioxygenase type 1)
- CHMP6 (charged multivesicular body protein 6)
- CILP (cartilage intermediate layer protein)
- CLDN15 (claudin 15)
- CPNE6 (copine 6)
- CRH (corticotropin releasing hormone)
- CTNNA1 (catenin alpha 1)
- CTSS (cathepsin S)
- CXCL11 (C-X-C motif chemokine ligand 11)
- CYP51A1 (cytochrome P450 family 51 subfamily A member 1)
- DAG1 (dystroglycan 1)
- DAPK1 (death associated protein kinase 1)
- DCLK1 (doublecortin like kinase 1)
- DDX52 (DExD-box helicase 52)
- DHRS12 (dehydrogenase/reductase 12)
- DICER1 (dicer 1, ribonuclease III)
- DNAH3 (dynein axonemal heavy chain 3)
- DTX2 (deltex E3 ubiquitin ligase 2)
- DUSP1 (dual specificity phosphatase 1)
- E2F3 (E2F transcription factor 3)
- EPHA3 (EPH receptor A3)
- EPOR (erythropoietin receptor)
- EPS8L1 (EPS8 signaling adaptor L1)
- GADD45A (growth arrest and DNA damage inducible alpha)
- GFPT2 (glutamine--fructose-6-phosphate transaminase 2)
- GHR (growth hormone receptor)
- GNAI3 (G protein subunit alpha i3)
- GOLGA1 (golgin A1)
- GRK6 (G protein-coupled receptor kinase 6)
- HSPH1 (heat shock protein family H (Hsp110) member 1)
- HTR5A (5-hydroxytryptamine receptor 5A)
- IKBKB (inhibitor of nuclear factor kappa B kinase subunit beta)
- ITGA8 (integrin subunit alpha 8)
- JMJD7 (jumonji domain containing 7)
- KIR3DL1 (killer cell immunoglobulin like receptor, three Ig domains and long cytoplasmic tail 1)
- LAP3 (leucine aminopeptidase 3)
- LDHC (lactate dehydrogenase C)
- MAP3K4 (mitogen-activated protein kinase kinase kinase 4)
- MELK (maternal embryonic leucine zipper kinase)
- MRPL33 (mitochondrial ribosomal protein L33)
- NOTCH1 (notch receptor 1)
- NPAS2 (neuronal PAS domain protein 2)
- NPTN (neuroplastin)
- PATJ (PATJ crumbs cell polarity complex component)
- PLPBP (pyridoxal phosphate binding protein)
- PLS1 (plastin 1)
- POGLUT2 (protein O-glucosyltransferase 2)
- PPIL2 (peptidylprolyl isomerase like 2)
- PRCP (prolylcarboxypeptidase)
- PTPN1 (protein tyrosine phosphatase non-receptor type 1)
- PTPRC (protein tyrosine phosphatase receptor type C)
- SLC14A2 (solute carrier family 14 member 2)
- SORBS3 (sorbin and SH3 domain containing 3)
- SPAG7 (sperm associated antigen 7)
- STUM (stum, mechanosensory transduction mediator homolog)
- TCP10L3 (t-complex 10 like 3 (pseudogene))
- TJP1 (tight junction protein 1)
- ZNF586 (zinc finger protein 586)
- ZNF91 (zinc finger protein 91)

Down-regulated or lower (68):
- LINC01565 (long independently transcribed non-coding RNA 1565)
- DNAH17 (dynein axonemal heavy chain 17)
- TPD52L2 (TPD52 like 2)
- VIPAS39 (VPS33B interacting protein, apical-basolateral polarity regulator, spe-39 homolog)
- CROCC (ciliary rootlet coiled-coil, rootletin)
- LILRB3 (leukocyte immunoglobulin like receptor B3)
- RFX5 (regulatory factor X5)
- TUBB6 (tubulin beta 6 class V)
- AGPAT5 (1-acylglycerol-3-phosphate O-acyltransferase 5)
- NUS1P3 (NUS1 pseudogene 3)
- ACTR2 (actin related protein 2)
- FBLN2 (fibulin 2)
- CYP1A1 (cytochrome P450 family 1 subfamily A member 1)
- ATP2A3 (ATPase sarcoplasmic/endoplasmic reticulum Ca2+ transporting 3)
- OXCT1 (3-oxoacid CoA-transferase 1)
- TOX4 (TOX high mobility group box family member 4)
- GPR161 (G protein-coupled receptor 161)
- ATXN1 (ataxin 1)
- NIPSNAP1 (nipsnap homolog 1)
- VPS72 (vacuolar protein sorting 72 homolog)
- AUH (AU RNA binding methylglutaconyl-CoA hydratase)
- CASP3 (caspase 3)
- HUNK (hormonally up-regulated Neu-associated kinase)
- ARHGAP25 (Rho GTPase activating protein 25)
- SPTAN1 (spectrin alpha, non-erythrocytic 1)
- STAT5B (signal transducer and activator of transcription 5B)
- CHD3 (chromodomain helicase DNA binding protein 3)
- PCM1 (pericentriolar material 1)
- HUS1 (HUS1 checkpoint clamp component)
- AURKA (aurora kinase A)
- ARL3 (ARF like GTPase 3)
- ARIH1 (ariadne RBR E3 ubiquitin protein ligase 1)
- DMAC2L (distal membrane arm assembly component 2 like)
- CSPG5 (chondroitin sulfate proteoglycan 5)
- YRDC (yrdC N6-threonylcarbamoyltransferase domain containing)
- MTCL1 (microtubule crosslinking factor 1)
- JMJD6 (jumonji domain containing 6, arginine demethylase and lysine hydroxylase)
- ASGR1 (asialoglycoprotein receptor 1)
- MYL9 (myosin light chain 9)
- HRC (histidine rich calcium binding protein)
- DNAJC4 (DnaJ heat shock protein family (Hsp40) member C4)
- RECK (reversion inducing cysteine rich protein with kazal motifs)
- CDK5RAP3 (CDK5 regulatory subunit associated protein 3)
- CLCNKB (chloride voltage-gated channel Kb)
- SMNDC1 (survival motor neuron domain containing 1)
- CDV3 (CDV3 homolog)
- MNAT1 (MNAT1 component of CDK activating kinase)
- ADGRE3 (adhesion G protein-coupled receptor E3)
- ADGRB1 (adhesion G protein-coupled receptor B1)
- GAPDH (glyceraldehyde-3-phosphate dehydrogenase)
- ACSBG1 (acyl-CoA synthetase bubblegum family member 1)
- DAXX (death domain associated protein)
- AASDHPPT (aminoadipate-semialdehyde dehydrogenase-phosphopantetheinyl transferase)
- BBS7 (Bardet-Biedl syndrome 7)
- P3H2 (prolyl 3-hydroxylase 2)
- LYRM1 (LYR motif containing 1)
- DBP (D-box binding PAR bZIP transcription factor)
- ABI2 (abl interactor 2)
- KARS1 (lysyl-tRNA synthetase 1)
- ADD3 (adducin 3)
- ATP6V0C (ATPase H+ transporting V0 subunit c)
- SHB (SH2 domain containing adaptor protein B)
- SCAND1 (SCAN domain containing 1)
- AGK (acylglycerol kinase)
- METRN (meteorin, glial cell differentiation regulator)
- ACSL5 (acyl-CoA synthetase long chain family member 5)
- ELAVL1 (ELAV like RNA binding protein 1)
- PDE4DIP (phosphodiesterase 4D interacting protein)

Gene set: CPC003 VCAP 6H-trichostatin a-10.0
